# Schlafen Slfn5 Motility Rcc GSE64399 1

Organism: Homo sapiens
Source: Enrichr library RNAseq Automatic GEO Signatures Human
Set type: genes differentially expressed between conditions of a GEO RNA-seq study

Up-regulated or higher (250):
ABCC3, ABLIM3, ACO2, ACTR1B, ADAM15, ADM, AFDN, AFG3L2, AHNAK2, AMOTL1, AP003419.11, APOL1, ARHGAP21, ARMC9, ARRDC3, ATXN7L3B, BCL2L13, BICD2, BLTP1, BRD7, BRK1, C6orf120, C6orf47, CABIN1, CAMK2N1,
CBX6, CCDC88C, CD109, CD163L1, CD68, CDC50A, CDK14, CDK16, CENPF, CEP131, CEP164, CFAP36, CH507-42P11.8, CLIP2, COG4, COL4A1, COL6A1, COL6A2, CP, CPEB2, CTB-50L17.10, CTNNBIP1, CYTH2, DCBLD2, DCDC2,
DDIT4, DDX60L, DIAPH1, DLG5, ECE1, ECI1, EEA1, ELFN2, ELOA, ENSA, EPDR1, EPN1, EREG, ERLIN2, ERRFI1, EXOC5, F11R, FAM32A, FMC1, FUT4, FZD8, G3BP2, GANAB, GBA1, GDF15,
GLE1, GNG11, GNPDA1, GOLGA3, GPBP1L1, GRAMD4, GRIPAP1, GTF3A, HABP4, HIP1R, HMGN2, HS1BP3, HSDL2, HTRA1, ICMT, IFT27, ILDR2, INAVA, ING4, KDM2A, KDM2B, KHNYN, KIAA1217, KIAA1671, KIF1C,
KIF3C, KLHDC3, KLHL24, LONP1, LPCAT1, LYPD1, MAP3K9, MAP4K4, MARCKS, MARVELD1, MBP, MCRIP2, MEGF6, MEX3D, MGAT4B, MICAL2, MIMS2, MKNK2, MLEC, MMP1, MMP24, MOB3A, MRFAP1, MYO18A, NARF,
NCSTN, NDRG1, NDUFS2, NFE2L1, NOLC1, NRIP1, NTN4, NUDCD3, OGFR, OGFRL1, OSBPL5, PAFAH1B2, PAGR1, PALM2AKAP2, PAN2, PATJ, PBXIP1, PCMTD2, PDXP, PERP, PHACTR2, PHF3, PHLDA1, PITHD1, PITPNM3,
PLEKHA6, PLEKHB2, PLIN2, PODXL, POLR2D, POMGNT1, PPIP5K2, PPP1CB, PPP1R14B, PPP1R9B, PRDX4, PRMT6, PSMC3, PTPN11, PTPRB, RAB11FIP3, RAD23A, RASA3, RBMS3, RCC1L, RHOF, RIMBP3C, RIT1, RRBP1, RXRB,
SDC1, SEC14L6, SEL1L3, SEMA4B, SERINC2, SERPINA1, SF3B2, SIGLEC15, SLC26A2, SLC6A8, SLC9D1, SMARCE1, SMC1A, SMIM14, SOD2, SPNS2, SPP1, SPTBN1, STC1, STX12, SVIL, SWI5, SYNM, SYT13, SZRD1,
TASOR, TBC1D10B, TBC1D9, TBC1D9B, TCF3, TCTA, TGFA, TINAG, TNS1, TOMM22, TOR4A, TPM4, TRIOBP, TSC22D1, TSHZ1, TTC3, TTPAL, TXLNA, VAC14, VEGFA, VEPH1, VGLL4, VOPP1, VPS25, VPS4A,
WDR54, WNT7B, XPC, YAP1, YIPF2, ZBTB38, ZBTB4, ZDHHC16, ZDHHC18, ZFYVE26, ZHX2, ZKSCAN1, ZNF252P, ZNF267, ZNF33A, ZNF33B, ZNF426, ZNF468, ZNF616, ZNF664, ZNF76, ZNF791, ZNF84, ZNF91, ZSCAN29

Down-regulated or lower (250):
ABCE1 AC013461.1 ACP1 ADAMTS1 ADPGK AK4 ALAS1 ALPK2 ALYREF AMMECR1L ANKRD1 ANKRD46 ANXA8L1 ARL5B ARPP19 ATP6V0E2 ATP6V1G1 ATR BASP1 BIRC3 BRD2 BRIX1 BZW2 C1QBP CALD1
CCT2 CCT8 CD83 CDCA7L CFAP20 CH507-9B2.5 CIAPIN1 CLIC1 CLOCK CNN3 COPS2 CRKL CSF1 CSNK2A1 CYRIB DBF4 DCAF13 DCLRE1A DDX21 DDX46 DDX47 DESI2 DUSP1 DUSP7 DYRK2
EBNA1BP2 ECHDC1 EDN2 EIF2S3 EIF3E EIF4G2 EIF5A2 EPHA2 FAABTP FAM91A1 FAR1 FERMT2 FLVCR1 FOXN2 FRMD6 FSTL1 FUBP3 FZD6 GADD45A GADD45B GET3 GFM1 GFRA1 GLO1 GLS
GNE GORASP2 GPD2 GPR180 GPRC5A GRPEL1 GRSF1 GRWD1 HBEGF HK1 HMGCR HSD17B7 HSPA9 IDE IDI1 IPO5 JAZF1 KCTD9 KDM1A KLHL15 KLHL42 LAYN LBR LDHB LIMA1
LRP12 LRP8 LRRFIP2 LYAR LYN MALT1 MAP3K1 MAPK8 MARCHF3 MDFIC MDM2 MFSD2A MIB1 MIS18A MOB1A MRPL3 MRPL35 MRPS17 MRS2 MRTO4 MTFR1 MTMR6 MTMR9 MTRR MYO1B
NAA25 NAA50 NCBP2 NCEH1 NCR3LG1 NDST1 NEK7 NIP7 NIPA1 NIPA2 NMT2 NOP2 NOP58 NSUN2 NUCLEOLIN NUDCD1 NUDT21 NUP155 NUP50 NUP54 NXN PA2G4 PDRG1 PFDN1 PGAM5
PID1 PIP5K1A PLK2 POLR3G PPA1 PPIL3 PPME1 PPP1R15B PPP2R1B PRELID1 PRKCE PRMT1 PROCR PRPF4 PSAT1 PTDSS1 PUM3 PYGL RAB5IF RBM28 RBMS1 RMC1 RNF139 RPA2 RPS2
RPS2P5 RRAD RRP1B RRP9 RTN4 RUVBL1 SACS SAMD4A SAMD8 SDC2 SEC23A SEMA3C SEMA5A SENP5 SEPTIN7 SERBP1 SERPINE1 SF1 SFXN1 SGCE SIKE1 SINHCAF SKP2 SLC1A1 SLC25A32
SLC41A1 SLC43A3 SLC7A11 SLC7A6 SLFN11 SLX9 SMPD4 SMURF2 SNRNP40 SPCS3 SPPL2A SPRING1 SRRT STARD4 STIM2 STK17B STOML2 STRA13 STX3 SYPL1 TBL1XR1 TEAD1 TGFB2 TGFBRAP1 TMED7
TMEM62 TMEM97 TMF1 TNC TNFRSF10B TNFRSF19 TNRC6A TOMM40 TSR1 TWSG1 U2AF2 UAP1 UCK2 UGCG UHMK1 USP12 VDAC1 WDR3 WDR43 WSB2 XPO6 XPOT YES1 ZC3HAV1 ZNHIT6

Study: GSE64399
